# 14d PMZ

Organism: Rattus norvegicus
Source: Enrichr library TG GATES 2020
Set type: genes differentially expressed in rat or human cells and tissues after a compound
Resource: https://toxico.nibiohn.go.jp/english/

Genes (352):
Crem, Acat2, Adora2b, Sgk1, Pdxkl1, Chmp4c, Jchain, Arpp19, Abcg8, Elapor1, Acer2, Stard4, Glyatl2, Epcam, Rapgef4, Ablim3, Itga5, Slc1a4, Arhgef28, Hes1, Lurap1l, Ap1s2, Insig1, Ankrd33b, Itga6,
Ier3, Sparc, Socs2, Gsta4, Cxcl13, Steap3, LOC102555400, Efna5, Serf1, Arhgap24, Dennd2a, Snx10, Il4r, Cers6, Sult1c2a, Msmo1, Mgst2, Lox, Lss, Trim32, Txk, Sgpl1, Klf6, Marcks, Dact1,
Rgs5, Pawr, Fmo5, Gadd45g, Vnn1, Spin2b, Pfkfb1, Dab1, Nqo1, Rprm, Enc1, Cryl1, Mpzl2, Bhlha15, Sh3bp5, Gadd45b, Vim, Ccn2, Nampt, Plin3, Ddit4, Gstp3, Mafb, Mnd1, Tk1,
Gpr146, Manba, Sbspon, LOC100912602, Sds, Ugt2b1, Nol8, Akr1c14, Rapgef5, Gsr, Aldh1a7, Oaf, Tmem268, Bmf, Ugp2, Papss2, Cadm1, Lpin1, Spc24, Pltp, Wipi1, Arl4a, Cltb, Cyp2j4, Slc13a4,
Fdft1, Paqr7, Id4, Uggt1, Ifrd1, Usp2, Slc22a7, Ugt2a1, Abcc3, Enpp2, Cib2, Stbd1, Atl3, Gnmt, Rasgef1b, ALDR5, Tnfrsf12a, Plin2, Gpd1l, Dpy19l3, Abhd4, Tinf2, Tsc22d1, Fgl2, Cdc42ep4,
Sema3c, Loxl2, Agxt, Col1a1, Zfp212, Tmem97, Akr7a3, St6galnac4, Slc3a2, Ubxn2a, Prox1, Anxa7, Serinc5, Cebpb, Hjv, Slc34a2, LOC102546766, Plk2, Cyp51, Abcc8, Atp1b1, Cndp2, Cyp1a2, Zdhhc2, Acp1,
Cyp2u1, Arhgef26, Pim3, Eea1, Alas1, Ccnb1, Mif, Kyat1, Cidea, Gna14, Adora1, Me1, Pop1, Clic2, Cyp8b1, Edem1, Tsc22d3, LOC100911033, Glrx, Nr2f2, Tbc1d9, Inmt, Dusp19, Ugt2b34, Sult2a6,
Proser2, Cstpp1, Stard13, Skil, Adgrv1, Gskip, Retreg1, Slco1a4, Dusp1, Mmp14, Slc25a25, Pmvk, Inhba, Gstm3, LOC134484068, Hebp2, Fads3, Slc22a8, Cish, Trib1, Echdc1, Aldh1a1, Grk5, Tcf7, NAT8F6,
Efna1, Adgrg2, Cenpn, Zdhhc23, Epha3, Stac3, Slc16a6, Fam149a, Igf2bp3, Vav2, Mef2c, Slco1a6, Klf9, Ppp2r1b, Igll2, Ypel2, Fbxo27, Bkgd, Spring1, Sh2d4a, Ip6k2, Acyp1, Anapc2, Rnf125, Glcci1,
Cimap1b, Amacr, Mospd2, Znrf3, Cfap20, Csrp2, Abcg5, Cyp3a23-3a1, Pcdh18, Inhbe, Ca3, Asb5, Mknk2, Ephx1, Dapk1, Abcc2, Acyp2, Gstm4, Gucy1b2, Ier5, Vps33a, Pde4b, Id2, Cyfip2, Gdf15,
Pmm1, Ssx2ip, Tle3, Eif2b3, S100pbp, Yars2, Por, Abcb1a, Pter, Tsku, Acad9, Mfsd2a, Cyp26a1, Zfp189, Htatip2, Tmem163, Chn2, S1pr1, Ugt2b34l1, Wasl, Parp1, Il6r, Ccdc80, Mmgt1, Slc22a23,
Dusp5, E2f2, Lpl, Col1a2, Ugt2b, Rreb1, Lgsn, Aldh1l2, Dusp6, Zfp354a, Fam220a, Reep6, Slc38a2, Fbxo30, Foxa2, Foxa3, Egln3, Sugct, Ppan, Slc39a4, Adss1, Cyp1a1, Il33, Gfra1, Cldn10,
Igfals, Hsd17b7, Klf13, Klf3, GM14744, Duoxa1, Timm10b, Nfil3, Comtd1, Mmd2, Phlda3, Ggt1, Hibch, Rtp3, Ildr2, Herpud1, Ca1, Sik2, Psma1, Tle1, Gsta3, Col14a1, Bnip3, App, Rgs3,
Foxo3, Atp6v0e1, Zwint, Gstt3, Psmd13, Dnajb1, R3hdm2, Onecut2, Dipk2a, Cemip, Limk2, Acsm5, Trib3, Rell1, Cd14, Cryz, Wsb1, Nrep, Epb41l5, Sri, Ctdspl2, Igfbp1, Rnd3, Nr0b2, Dhdds,
Fga, Xiap
